# hyoscyamine-1424

Organism: Homo sapiens
Source: Harmonizome dataset CMAP Signatures of Differentially Expressed Genes for Small Molecules
Set type: small molecule perturbation
Association: gene-small molecule associations by differential expression of gene following small molecule perturbation
Measurement: gene expression by microarray

Increased expression (99):
HSPA13, DDX3X, CILP, RPL37A, IGF2BP3, ZNF74, SLC15A2, ITGAM, OCRL, KRT18, PGK1, RAB2A, EDAR, FAM76A, ATAD2B, PDCD2, S100A13, EEF1E1, TCL1A, MPPED1, ADAM10, EEF1D, ATP6V0E1, EIF5B, PIGZ,
RPL14, POMT2, RHOH, PRRC2C, NDRG2, PRPH2, GRSF1, PARD6A, ZNF770, IER3IP1, RPS11, IDI2-AS1, RBM8A, EFHC2, MRPS12, ERCC4, EPHB3, SCARB2, ASF1A, DHX29, MMP25, ARIH2, PRKAG2, LPAR1, PAFAH1B1,
BBIP1, MLH3, ZNF337, HSP90B1, ALDOB, TAGLN3, ERN1, CAND1, DUSP1, ANKFY1, BAIAP2, ANKRD12, KCNQ1, AIMP2, CARTPT, BAHCC1, CXCL10, AURKA, GYPB, BICDL1, RPAIN, TXN, RPL27A, COX5B, RANBP1,
COX11, APBA2, RPL38, VDAC3, MTMR3, CADM3, TAP2, UTP18, TMPRSS6, NOTCH1, RPLP2, C1QTNF3, CA14, CYB561, SLC31A1, WDCP, FOXC1, PCOTH, TRAM1, PNO1, CRYBG3, OPHN1, QTRT1, HP1BP3

Decreased expression (99):
- ABHD3 (abhydrolase domain containing 3, phospholipase)
- ACD (ACD shelterin complex subunit and telomerase recruitment factor)
- ACP2 (acid phosphatase 2, lysosomal)
- ADGRE5 (adhesion G protein-coupled receptor E5)
- ANAPC2 (anaphase promoting complex subunit 2)
- AP1B1 (adaptor related protein complex 1 subunit beta 1)
- APEH (acylaminoacyl-peptide hydrolase)
- APEX2 (apurinic/apyrimidinic endodeoxyribonuclease 2)
- ARAF (A-Raf proto-oncogene, serine/threonine kinase)
- ASB6 (ankyrin repeat and SOCS box containing 6)
- ASL (argininosuccinate lyase)
- ATP1B3 (ATPase Na+/K+ transporting subunit beta 3)
- ATP8B1 (ATPase phospholipid transporting 8B1)
- AZU1 (azurocidin 1)
- BANP (BTG3 associated nuclear protein)
- BCL7C (BAF chromatin remodeling complex subunit BCL7C)
- BRD9 (bromodomain containing 9)
- BYSL (bystin like)
- C11orf68 (chromosome 11 open reading frame 68)
- C1D (C1D nuclear receptor corepressor)
- C1orf216 (chromosome 1 open reading frame 216)
- CAMK1 (calcium/calmodulin dependent protein kinase I)
- CDK8 (cyclin dependent kinase 8)
- CDT1 (chromatin licensing and DNA replication factor 1)
- CFL1 (cofilin 1)
- CLDN15 (claudin 15)
- CLN6 (CLN6 transmembrane ER protein)
- CLPB (ClpB family mitochondrial disaggregase)
- CYC1 (cytochrome c1)
- DIXDC1 (DIX domain containing 1)
- DNM1 (dynamin 1)
- DPP3 (dipeptidyl peptidase 3)
- E2F8 (E2F transcription factor 8)
- EDC4 (enhancer of mRNA decapping 4)
- EIF4EBP1 (eukaryotic translation initiation factor 4E binding protein 1)
- ELANE (elastase, neutrophil expressed)
- ENTREP3 (endosomal transmembrane epsin interactor 3)
- ERI3 (ERI1 exoribonuclease family member 3)
- EXOC3 (exocyst complex component 3)
- FES (FES proto-oncogene, tyrosine kinase)
- GMIP (GEM interacting protein)
- GPS2 (G protein pathway suppressor 2)
- GTF2F2 (general transcription factor IIF subunit 2)
- H1-10 (H1.10 linker histone)
- HPCAL1 (hippocalcin like 1)
- HSPBP1 (HSPA (Hsp70) binding protein 1)
- IFITM3 (interferon induced transmembrane protein 3)
- KLHL21 (kelch like family member 21)
- LYL1 (LYL1 basic helix-loop-helix family member)
- MACROD1 (mono-ADP ribosylhydrolase 1)
- MKNK2 (MAPK interacting serine/threonine kinase 2)
- MLF2 (myeloid leukemia factor 2)
- MLST8 (MTOR associated protein MLST8)
- MPG (N-methylpurine DNA glycosylase)
- MRPL12 (mitochondrial ribosomal protein L12)
- NAGPA (N-acetylglucosamine-1-phosphodiester alpha-N-acetylglucosaminidase)
- NELFB (negative elongation factor complex member B)
- NELFE (negative elongation factor complex member E)
- NINJ1 (ninjurin 1)
- PFN1 (profilin 1)
- PGS1 (phosphatidylglycerophosphate synthase 1)
- PLK1 (polo like kinase 1)
- POTEKP (POTE ankyrin domain family member K, pseudogene)
- PPA1 (inorganic pyrophosphatase 1)
- PPP1R14B (protein phosphatase 1 regulatory inhibitor subunit 14B)
- PRG2 (proteoglycan 2, pro eosinophil major basic protein)
- PRTN3 (proteinase 3)
- PSMC4 (proteasome 26S subunit, ATPase 4)
- RAB4B (RAB4B, member RAS oncogene family)
- RHOG (ras homolog family member G)
- RPL36 (ribosomal protein L36)
- RPS6KB2 (ribosomal protein S6 kinase B2)
- RRP1 (ribosomal RNA processing 1)
- SAC3D1 (SAC3 domain containing 1)
- SEC61B (SEC61 translocon subunit beta)
- SF3B4 (splicing factor 3b subunit 4)
- SH3GL1 (SH3 domain containing GRB2 like 1, endophilin A2)
- SIGMAR1 (sigma receptor chaperone 1)
- SLC38A10 (solute carrier family 38 member 10)
- SLC75A1 (solute carrier family 75 member 1)
- SNAP29 (synaptosome associated protein 29)
- SNX6 (sorting nexin 6)
- SSNA1 (SS nuclear autoantigen 1)
- TAF12 (TATA-box binding protein associated factor 12)
- TCIRG1 (T cell immune regulator 1, ATPase H+ transporting V0 subunit a3)
- TECR (trans-2,3-enoyl-CoA reductase)
- TGFBRAP1 (transforming growth factor beta receptor associated protein 1)
- THAP4 (THAP domain containing 4)
- THOC6 (THO complex subunit 6)
- TIMM17B (translocase of inner mitochondrial membrane 17B)
- TMEM39B (transmembrane protein 39B)
- TRIM28 (tripartite motif containing 28)
- TTC31 (tetratricopeptide repeat domain 31)
- TYK2 (tyrosine kinase 2)
- UBE2M (ubiquitin conjugating enzyme E2 M)
- USP20 (ubiquitin specific peptidase 20)
- YIF1A (Yip1 interacting factor homolog A, membrane trafficking protein)
- YIPF3 (Yip1 domain family member 3)
- ZEB2 (zinc finger E-box binding homeobox 2)
